Gene list: Prestwick-857-6635
Species: Homo sapiens
Database: Harmonizome dataset CMAP Signatures of Differentially Expressed Genes for Small Molecules
Set type: small molecule perturbation
Association: gene-small molecule associations by differential expression of gene following small molecule perturbation
Measurement: gene expression by microarray

Increased expression (100):
- AAAS (aladin WD repeat nucleoporin)
- AFF3 (ALF transcription elongation factor 3)
- AHDC1 (AT-hook DNA binding motif containing 1)
- AREG (amphiregulin)
- ATF7IP (activating transcription factor 7 interacting protein)
- BACH1 (BTB domain and CNC homolog 1)
- BCL2 (BCL2 apoptosis regulator)
- BGN (biglycan)
- BTG2 (BTG anti-proliferation factor 2)
- C1orf54 (chromosome 1 open reading frame 54)
- CD58 (CD58 molecule)
- CD6 (CD6 molecule)
- CDK20 (cyclin dependent kinase 20)
- CELF2 (CUGBP Elav-like family member 2)
- DBH (dopamine beta-hydroxylase)
- DCN (decorin)
- DLX4 (distal-less homeobox 4)
- DRC3 (dynein regulatory complex subunit 3)
- DUSP2 (dual specificity phosphatase 2)
- DYRK1A (dual specificity tyrosine phosphorylation regulated kinase 1A)
- EFCAB11 (EF-hand calcium binding domain 11)
- EPYC (epiphycan)
- FGF1 (fibroblast growth factor 1)
- FILIP1L (filamin A interacting protein 1 like)
- FOXO1 (forkhead box O1)
- G3BP1 (G3BP stress granule assembly factor 1)
- GFI1 (growth factor independent 1 transcriptional repressor)
- GMEB1 (glucocorticoid modulatory element binding protein 1)
- GUCY1A2 (guanylate cyclase 1 soluble subunit alpha 2)
- HBE1 (hemoglobin subunit epsilon 1)
- HDAC6 (histone deacetylase 6)
- HFE (homeostatic iron regulator)
- HLA-DOA (major histocompatibility complex, class II, DO alpha)
- HOXA1 (homeobox A1)
- HPSE2 (heparanase 2 (inactive))
- HSF2BP (heat shock transcription factor 2 binding protein)
- HSPB6 (heat shock protein family B (small) member 6)
- ICOSLG (inducible T cell costimulator ligand)
- IFT122 (intraflagellar transport 122)
- ING4 (inhibitor of growth family member 4)
- IRX4 (iroquois homeobox 4)
- KCNN1 (potassium calcium-activated channel subfamily N member 1)
- KIR2DL5A (killer cell immunoglobulin like receptor, two Ig domains and long cytoplasmic tail 5A)
- KLF12 (KLF transcription factor 12)
- KRT33A (keratin 33A)
- LAMC2 (laminin subunit gamma 2)
- LIME1 (Lck interacting transmembrane adaptor 1)
- LOC202181
- LTBP4 (latent transforming growth factor beta binding protein 4)
- MCF2L (MCF.2 cell line derived transforming sequence like)
- MMP24 (matrix metallopeptidase 24)
- MOCS1 (molybdenum cofactor synthesis 1)
- MS4A1 (membrane spanning 4-domains A1)
- MTCP1 (mature T cell proliferation 1)
- NDNF (neuron derived neurotrophic factor)
- NFKBIB (NFKB inhibitor beta)
- NPHS2 (NPHS2 stomatin family member, podocin)
- NSD3 (nuclear receptor binding SET domain protein 3)
- ODAD2 (outer dynein arm docking complex subunit 2)
- PAPPA2 (pappalysin 2)
- PCDHB17P (protocadherin beta 17 pseudogene)
- PDE4DIP (phosphodiesterase 4D interacting protein)
- PDPN (podoplanin)
- PHF20 (PHD finger protein 20)
- PHLDB1 (pleckstrin homology like domain family B member 1)
- PIDD1 (p53-induced death domain protein 1)
- PIK3R3 (phosphoinositide-3-kinase regulatory subunit 3)
- PML (PML nuclear body scaffold)
- PTPN21 (protein tyrosine phosphatase non-receptor type 21)
- PTPRCAP (protein tyrosine phosphatase receptor type C associated protein)
- RARB (retinoic acid receptor beta)
- RGS14 (regulator of G protein signaling 14)
- SEMA4A (semaphorin 4A)
- SLC22A1 (solute carrier family 22 member 1)
- SLC6A20 (solute carrier family 6 member 20)
- SMARCA1 (SNF2 related chromatin remodeling ATPase 1)
- SMC1A (structural maintenance of chromosomes 1A)
- SORBS2 (sorbin and SH3 domain containing 2)
- SOS2 (SOS Ras/Rho guanine nucleotide exchange factor 2)
- SPRED2 (sprouty related EVH1 domain containing 2)
- STS (steroid sulfatase)
- SYNJ1 (synaptojanin 1)
- TAOK2 (TAO kinase 2)
- TBCD (tubulin folding cofactor D)
- TCL6 (T cell leukemia/lymphoma 6)
- TCP10L (t-complex 10 like)
- TCP10L3 (t-complex 10 like 3 (pseudogene))
- TLK1 (tousled like kinase 1)
- TLR2 (toll like receptor 2)
- TNFRSF25 (TNF receptor superfamily member 25)
- TPM3 (tropomyosin 3)
- USP46 (ubiquitin specific peptidase 46)
- WWOX (WW domain containing oxidoreductase)
- WWP2 (WW domain containing E3 ubiquitin protein ligase 2)
- XDH (xanthine dehydrogenase)
- XPNPEP1 (X-prolyl aminopeptidase 1)
- ZC3H7B (zinc finger CCCH-type containing 7B)
- ZNF24 (zinc finger protein 24)
- ZNF440 (zinc finger protein 440)
- ZNF76 (zinc finger protein 76)

Decreased expression (99):
B3GNT3 VNN1 STAG3 GABRA2 DHDDS GABBR1 KRT6A IL2 TRAPPC14 REM1 CCDC85C ARID3A ZNF652 ADTRP TEP1 MOCS3 KLHL4 ZNF286A GRAMD1C KLC2 MDFI VEZT PLEKHO1 SCG2 MOB3B
CISH TMEM242 RNF125 ZNF205 ZNF623 KRT20 PAIP2B MFSD12 EFNA3 CIDEB NKX3-2 PSMB9 ERCC4 MYL9 NDUFAF5 ATF7IP2 GUSBP3 NUP62CL HAMP CPED1 F7 MDM4 RPRM CAPN15 DUSP8
AMT FBXL7 CYP2R1 ANXA2P1 MRNIP GINS4 PICK1 TAP1 HDAC9 H1-3 DBNDD1 SLC35C1 MCC TMEM131L PTK6 STARD5 CAMKMT DZANK1 SLC66A1 PCYT2 WDR4 CNGB3 KIAA0319L CXCL3 OPA3
CDC42EP1 WHRN CFHR2 DDX6 TUBA4B PLAC8 ZNF268 DSPP LRRC37A3 ABHD18 LDAF1 PPP1R9A TFAP4 NFIX DEF6 MYOZ3 ZNF37BP LTC4S QPCTL CLBA1 SORBS3 DRC4 NME5 PIP5K1C
